Organism: Homo sapiens
Source: Enrichr library Sciplex Drug Perturbation Signatures 2025
Set type: genes differentially expressed after treatment with a drug or compound
Resource: https://jaspar.elixir.no/

Up-regulated or higher (498):
HIC2 MARCHF3 HBG2 MCF2L2 ITFG1 WDFY3 KIDINS220 HBA1 MTHFR TRPM7 ASCC1 MYO18B RBPJ PTK2 ASAH1 SLC25A37 AGPAT4 APPBP2 LMBR1 ADNP SUMF1 USP15 PIGU PRR14L MDM4
DCAF10 YPEL1 ZNF431 SLC36A1 ESPN POLK USP33 PPP2R5C KIF13A SSBP3 ERP44 DIAPH3 GSE1 ADD1 GALNT10 KDM7A RMDN3 CPED1 TANGO2 ATXN2 RSRC1 JARID2 TRAPPC9 ARHGAP11B UIMC1
DENND1B MFSD2B IGSF1 FER N4BP2L2 CARD8 PHF20 SNX8 AMMECR1 CADM2 PIF1 RELN CDH12 UBXN7 STRN3 CDK19 FOXN2 INTS6 ICA1 ZFPM1 C1GALT1 FBXO42 VPS13D GPCPD1 ERMAP
BCAS3 QTMAN CHPT1 MITF UBE4B ZNF652 FYN CCND3 RPS6KC1 ATP11B MXD4 ANKFY1 UBN1 NEK7 GALM GDA SIL1 SH3GL3 NSMCE2 USP24 R3HDM2 ACER3 ANXA4 NCOA2 SSH2
CDK17 AKAP9 FBXL20 POU2F1 AFF4 CFAP70 DNASE1 SLC12A9 NCOA6 KLHL27 SPPL3 DOCK7 GYPE MARCHF8 ST3GAL3 PPP6R2 GABRG3 PCNT TEAD1 FRYL GOLGA2 PHKB PPP1R12A SOS1 CD58
SMG6 SLC27A2 CPQ CDYL RCL1 MORF4L1 SPTA1 EZH1 ACSM3 MAN1A2 ADAMTS6 MPPE1 CWC27 POLA1 ZNF618 KIAA1328 ACAD10 ABCA8 FOXO3 BAZ2B PEAK1 ARFGEF1 ATXN7L1 TENM1 SIPA1L3
ATP2C1 HECTD4 ANK1 ADAR DOCK9 ST8SIA6 OAT MGST3 ST3GAL5 ARL5A SATB2 POU6F2 HIP1 GGNBP2 COG5 CRPPA ATAD2 ZNF490 NEB ESYT2 KCNT2 RIPOR3 NDC80 TRA2B KLHL23
RPL37 SERINC5 SESN3 PTH2R WDR70 EPC1 SEC63 GLYAT KDM4C PDPK1 RAPGEF2 JUP COL18A1 CDC27 WIPF3 PPP1R21 AGO4 WDR7 GALNT15 RFC3 RB1CC1 NT5C2 HBA2 TLCD4 TMEM135
DNAAF9 LGR4 TMEM245 PDE3B PKN2 PTPRJ RFESD NETO2 SCIN RUNX1 PCDH9 RREB1 STIM1 RBM6 NCOA1 BMPR1A ZMYND8 PKLR ACYP2 ZRANB2 EEIG2 MARK3 XIAP ANKRD28 ACBD6
SETD2 DCAF6 ZBTB20 MICU2 PLA2G12A HBZ HDAC8 ARHGAP12 ADD2 SSX2IP RB1 UBR3 FOXP1 RNASE3 RERG SIK3 SLC2A1 SLC22A23 ZNF638 RTTN CUL4A LARP1 WNK4 CRTAC1 MKLN1
VPS41 NALF1 USP9X TANC2 KIF4A GOLGA4 CLASP1 PRKAR2B DNAJC6 MYO19 THRAP3 SPTB USP32 TMEM164 ABL1 TFR2 CCDC88B UBE2D2 TOP1 DNAH14 NAPEPLD TTC17 SCMH1 KAT2B FHIT
MACO1 PI4KA SLC30A10 SNAP29 ANKS1A ELAPOR2 GMCL1 NPRL3 PIP5K1B BRCA1 BLVRB LPGAT1 KDM6A COX19 CNOT10 BRIP1 FLOT2 ELOVL6 NEBL IQGAP2 UGGT1 FBXL17 BBX SLC4A1 PHC3
LPCAT3 GARRE1 TLK2 COMMD1 INVS NBAS FAM222B RCOR3 FAM117A LRP5 ATG14 FCHSD2 TM9SF3 ZEB2 HEATR5B HERC2 RABGAP1L RBM41 CHST11 VWDE LCOR ELL2 GRB10 EPB41 DENND4A
MAU2 DYRK1A TSPAN5 WASF2 RNF38 RORA SHLD1 ARHGAP28 MYO1D ZNF586 ZNF609 PACS1 PRKN SAMTOR KEL CYTH1 SLC2A13 RAB6A TMOD1 MMAB RASA2 LMO2 RSRP1 DHFR QKI
ABO NIPSNAP2 ATP9B IKZF1 PPP1R12B BRAF SPECC1 ZDHHC14 TNRC6A CAPZA2 ATM SNX1 TMEM14C APOLD1 TMEM131L ATP11A GABPB2 ABHD3 ASAP1 XRN1 MICU1 NUSAP1 GALNT6 PARD3 USP34
ATAD2B UPF2 GAB3 SLC25A21 GYPB TSG101 MYL4 PLCB1 HBG1 MOB1B STAU1 WDR59 KMT2E SCAI MAGI3 CR1L CPEB3 ABCB10 LAMP2 HIRA CUL5 FBXO34 ALAS2 RHBDD1 ZZZ3
ZFPM2 CDC45 HMBS MEF2A ABHD5 RNF138 ASH2L SRSF4 BCR RHAG GPC6 CNNM2 SLC44A5 NPL OTUD7B CREB1 AFMID DPF3 BTRC RHCE MMS22L NLRP1 STAG2 CARHSP1 TESC
CYBRD1 DENND1A PPP3CB FAXDC2 COL25A1 SPATS2 HELZ PRPSAP2 H2AC6 RNF215 ANO10 MLLT10 TFDP2 EIF2AK1 LTBP1 ROBO2 CA8 TCF7L2 ZNF592 RFX7 TRIM33 ZNF440 TBC1D5 INTS6L SMIM8
PPM1E ARB2A DMXL1 ARK2N GIT2 VPS13B ASH1L ICE2 MAPK1 PMEPA1 RHD RHOT1 STAM SLC22A4 TLK1 OSBPL6 CA1 SREBF2 SPG11 TXNL1 SERTAD2 KLHL22 ZCCHC7 CLSTN1 SIK2
UBE2H ZNF75D TESK2 DHRS7B CEP192 ARHGEF12 PICALM CIRSR TNRC6B SLCO1A2 DAPK2 FANCA YY1AP1 METTL5 ST3GAL2 CPOX TANK SNX29 PFKFB4 HBE1 BPTF FADS2 FLVCR1

Down-regulated or lower (498):
AAK1, ABHD2, ABL2, ACSL3, ACTN4, ACVR1, ADAMTS14, ADAMTS3, ADGRB3, ADGRE2, ADGRV1, AFG2A, AGO1, AHDC1, AIG1, AKAP11, ALDH1A2, ANAPC5, ANGPT1, ANK3, ANKRD11, ANKRD17, ANTXR2, APTX, ARHGAP21,
ARHGAP6, ARID2, ARL15, ARL8B, ASPH, ATP2A2, ATP2A3, ATP5F1B, BAZ1B, BCAT1, BCL2L1, BCL6, BIRC6, BMP2K, BST2, BTN3A3, CALN1, CALR, CALU, CAPRIN1, CAPZA1, CAPZB, CARD11, CASS4, CATSPERB,
CAVIN1, CBFA2T3, CBFB, CCAR1, CCDC137, CCDC57, CCDC88A, CCNY, CCSER2, CCT6A, CDIN1, CDK6, CELF2, CENPC, CERS6, CFAP161, CFH, CHD4, CKB, CLIC1, CLINT1, CLIP2, CLNS1A, CMBL, CMSS1,
CMTM4, CNBP, CNKSR3, COX8A, CPPED1, CREB3L1, CRKL, CSDE1, CSE1L, CSNK1G2, CTSC, CUL1, CYB5B, DCAF7, DCHS2, DCP1A, DDX10, DDX17, DDX56, DESI2, DFFA, DHX9, DIAPH1, DNAJC1, DNAJC11,
DNAJC2, DYNC2I1, E2F3, EDARADD, EEA1, EEF2, EFTUD2, EGFL7, EHBP1, EIF2B3, EIF2S3, EIF3A, EIF3B, EIF3E, EIF3H, EIF3I, EIF4G1, EIF4G3, ELOVL5, ENO1, EP400, EPRS1, ERCC1, ERI1, ESCO1,
ESRRB, ETF1, EXOC6, EZH2, F2RL3, FAF1, FAM13A, FBXL13, FBXL19, FBXW7, FGF13, FLNA, FNBP1, FNDC3B, FOSL1, FOXK2, FTH1, FTL, FTO, FUS, FXYD5, FYCO1, GAB2, GAPDH, GART,
GATAD2A, GBE1, GFOD1, GFPT1, GGA2, GLUL, GMPR, GNPDA1, GPC5, GSPT1, HADHB, HBS1L, HCFC1, HDAC7, HDLBP, HEATR1, HECTD1, HIPK3, HMGA1, HMGCS1, HNRNPA1, HNRNPD, HNRNPF, HNRNPU, HOOK3,
HS3ST3A1, HSP90AA1, HSP90AB1, HSP90B1, HSPA5, HSPA8, HSPA9, HSPD1, HUWE1, IARS1, IBTK, IGF2BP1, IGF2BP2, IGF2BP3, IGF2R, ILF3, IMMP2L, IPO7, IQGAP1, ITCH, ITGA5, ITSN2, KAZN, KCNQ5, KCTD20,
KHDRBS1, KHSRP, KIF2A, KIFBP, KLHDC10, KPNB1, LAPTM4B, LAPTM5, LARP4, LARS1, LATS1, LDHA, LDLR, LIMS1, LMNA, LOC112694756, LONP1, LPIN1, LRBA, LRIF1, LRPPRC, LSG1, LYN, LYRM7, MACF1,
MAML2, MAN1A1, MAP1B, MAP3K5, MAP4, MAP7, MAPKAP1, MARCHF6, MAST2, MBD4, MCM7, MDN1, MEF2C, MGAT5, MIPOL1, MRPL13, MRPS18B, MRPS27, MRTFA, MSI2, MSN, MTDH, MTIF2, MUSK, MYB,
MYCBP2, MYO3B, NAA25, NAP1L1, NARS2, NCAM2, NDC1, NDUFS1, NFATC2IP, NFE2L2, NKTR, NLK, NMU, NOL8, NOL9, NOP58, NR6A1, NT5DC3, NUCB1, NUCKS1, NUDC, NUDT3, NUFIP2, NUMB, NUP155,
NUP205, NUP210, OLA1, P2RX1, P4HA1, P4HB, PA2G4, PDCD11, PDIA3, PEX14, PHACTR2, PHGDH, PHTF2, PIK3CB, PKM, PKP4, PLCL1, PLEC, PNISR, PNPT1, POM121, POM121C, POTEF, PPARGC1B, PPFIA1,
PPIG, PPM1G, PPP1R9B, PPP2R2A, PPP3CA, PRAME, PRKAR2A, PRKCA, PRKCB, PRKCSH, PRKDC, PRRC2C, PSME4, PTBP1, PTBP3, PTGER3, PTGES3, PTMA, PTP4A2, PTPN7, PUM1, PUM3, PUS7, R3HDM1, RAB10,
RAB11FIP1, RAB3GAP2, RAB7A, RABEP1, RABEP2, RABEPK, RACK1, RAD51B, RANBP2, RAP1B, RAPGEF1, RARS1, RBM15, RBM25, RBMX, RCSD1, RERE, RHBDD2, RHOBTB3, RHOH, RIC1, RNF149, RNF213, RPF2, RPL12,
RPL19, RPL23A, RPL27, RPL28, RPL30, RPL7L1, RPLP0, RPLP2, RPN1, RPS5, RPTOR, RRP1B, S100PBP, SACK1A, SAMSN1, SCARB1, SCFD2, SCN9A, SCYL2, SEC11A, SEC13, SELENOI, SENP5, SEPTIN9, SERBP1,
SERP1, SET, SF3A3, SFPQ, SFSWAP, SH2B3, SHPRH, SIPA1L1, SLC1A5, SLC20A2, SLC2A3, SLC38A1, SLC39A11, SLC3A2, SLC43A3, SLC6A6, SMARCA4, SMARCC1, SMC1A, SMG1, SMIM44, SMYD3, SND1, SON, SORT1,
SPAG9, SPIRE1, SPRED1, SPRED2, SPTBN1, SRFBP1, SRMS, SRPK1, SRRM1, SRRM2, SRSF10, SSBP2, SSR1, ST6GAL1, STAT5A, STON2, STXBP5, SUPT3H, SUPT6H, SZRD1, TAC4, TAF15, TAF2, TAF4B, TAOK3,
TASOR2, TCF12, TERF2, TFCP2, TGFB1, TGFBR3, TGOLN2, TIMP1, TMBIM6, TMEM181, TMEM273, TMEM87A, TMSB10, TNFAIP8, TNPO2, TNPO3, TNRC18, TPI1, TPM3, TPR, TRAP1, TRAPPC8, TRIM24, TRIM27, TRMU,
TSC22D2, TSLIG1, TTC7B, TUBA1B, TUBB, TUBD1, TUFM, TXLNG, TXNRD1, UBAP2L, UBC, UBE2G2, UBE2L3, UBR4, URB1, USO1, USP14, USP20, USP3, USP8, VAPA, VARS1, VCL, VDAC2, VIM,
VKORC1L1, VPS72, WARS1, WDR12, WDR43, WTAP, WWC2, WWOX, XRCC5, YARS1, YDJC, YEATS2, YES1, YWHAE, YWHAG, YWHAZ, ZKSCAN1, ZMIZ1, ZNF106, ZNF124, ZNF804B, ZNRF3, ZRANB3

Gene list: K562 TOZASERTIB 10UM 24H
